Organism: Homo sapiens
Source: Harmonizome dataset LINCS L1000 CMAP CRISPR Knockout Consensus Signatures
Set type: gene perturbation
Association: gene-gene associations by differential expression of gene A following perturbation of gene B
Measurement: gene expression by L1000 assay

Increased expression (250):
CHP1 NVL IL7R IKBKE VEGFA DLK1 CD3D RPS4Y1 CRABP1 SERPINA1 DEGS1 BPHL CNPY3 NFKBIE CCL20 GPRC5A TSC22D1 GCH1 LDOC1 LAPTM4B CDH1 IFI6 AKR7A3 COL9A2 CXCL13
AUTS2 WFDC1 LGALS3BP HAT1 CRLF1 LSM5 EPHB2 AOC1 CLDN3 LEF1 SIDT2 PTP4A1 BEX3 DPEP1 SELENBP1 ATP9A SHTN1 BIK NTS LIMCH1 TOX3 TBX3 BASP1 POLR1D ADAM9
BIRC3 IL2RG CPS1 TCF7 CHKB MLPH JCHAIN LBH SERPINI1 LGALS2 GALC THBS1 PEG10 CHRNA3 GZMK NBL1 SRD5A1 TARP CXCL14 EDN1 JUND GDF15 CD3E CDH17 TDP2
BST2 JUP CUTA MARCHF6 MUC13 PPDPF RNF19B LGALS4 COL4A5 CST1 CXCL10 TFDP2 CXCL9 CHST2 GPX2 LCK UCHL3 DNAJB2 NSG1 TACC2 PRKCI AVPI1 NR4A1 DLX2 EIF3L
ATP2B1 ITGAV NEBL CTSH PIK3IP1 AP1M2 EPCAM TUBB2A LORICRIN FIS1 ADSL QSOX1 ODC1 HCFC1R1 SELENOW DYNC1I2 FOXF1 STRA6 ACP3 ISG15 H2BC5 IGF2BP3 PPBP WARS1 PRAME
GPC1 PLAAT3 LHPP HAL WSB1 TADA2A NUTF2 HSD11B2 CCNI AKAP9 SKIC8 DDX24 RUBCNL PDE1A ZDHHC4 NPDC1 PHLDA2 CES1 ZC3H12A JAM3 RNF167 CD4 SEMA3B FBXW12 CDSN
TG SSBP2 GGT1 GPA33 CCNB1 AQP3 TMC5 TST CD8A ZNF580 SLC3A1 PBX3 MISP HMGCS1 FABP1 MICAL2 MVP TUBA1A NFE2L3 ID1 ELOVL1 CALM3 ANO10 TENT4A PTPRCAP
MTARC1 AKR7A2 CUL7 IFI27 EIF2S3 PLCB4 TKTL1 RELB NPEPL1 GAL EXOC3 DHRS7 H2BC9 GREM1 ACOT13 TYMP KLF11 PIGR PCBP4 DUSP8 NOX1 COL7A1 FBXO21 SLC5A1 PMEL
CST4 NUMA1 DSC1 OLFM4 PCGF2 COXFA4 CD9 UGT2B15 ZDHHC11 PJA1 ETS2 UGT2B17 CLDN4 INPP5J JARID2 LIF CAPG PLPP2 NEK3 GSTT1 EIF1AY TPD52 PEX6 SPOCK2 PCK2
RIN2 MTMR11 SLC26A3 MEA1 CTBP2 FAM162A ZSCAN18 PLA1A AP2B1 CFP PTGDS COL13A1 TPST2 HTATIP2 TMEM14B ZBED5 MMP11 PRSS21 CFTR CD22 ZNF331 FAM171A1 LYN EZR MXRA8

Decreased expression (249):
S100A8, FHL1, PROM1, MFAP5, GAS1, NUSAP1, S100A9, CSRP3, HOPX, GLUL, SPRR3, CADPS2, FABP4, MS4A4A, PCNA, RARRES1, PLA2G2A, PLN, G0S2, SORBS1, AKAP7, DCN, LMO2, PLTP, LTF,
SLC2A5, DHRS2, SLC1A3, XPO7, TNFAIP6, TGFBR3, CHRDL1, VSIG4, SYT1, KRT13, PCLAF, SNAP25, EMX2, MYBPC1, CXCL12, KRT14, AGPAT5, TCF4, MDFIC, THBS4, FABP7, TCN1, CSTA, LYZ, GATM,
JAK1, CCL18, ADAMTS5, HS3ST1, PRKD3, PTGIS, TMEM100, PXDN, SPON1, SELENOP, F13A1, TYMS, ARHGEF3, CAV1, CLDN10, C1R, NRN1, IFI16, LEPR, CCDC86, SERPINF1, S100A7, CRYAB, PDE4B, MEOX2,
BEX1, CCND2, MAN1A1, SPARCL1, ZFPM2, IGFBP5, MEF2C, RFC5, KRT5, COQ8A, ELK3, MGP, ST6GAL1, NHERF1, NR2F2, F3, SLPI, EPAS1, SFRP4, NPY1R, AP1S2, SNRPB, EEF1A2, KRT6A, MS4A6A,
SPRR1B, SCRG1, RBMS1, TIMP4, NLGN4X, AMPH, CILP, CRYBG1, IL1RN, ADI1, EHD3, STOM, STON1, SOD2, VSNL1, GPX3, SLC2A10, DUT, CA2, SRSF1, ALDH1A3, BAD, LYVE1, SLC39A14, XIC,
MYL2, MT1M, CDO1, MBD2, FLNA, CAV2, BAALC, ALDH1A1, DLD, ECM2, PDZK1, KRT15, CA3, DEPP1, MYO5C, HSD11B1, IRAK1, ANO1, PRRX1, APOD, C1S, CD99, KDSR, GCLM, ASPN,
SRPX, ADH1B, CLEC2B, SERPINB2, SUB1, CHSY1, JAM2, HS2ST1, CRISP3, PALMD, BCAT1, PTPN13, PCOLCE2, SERPINA3, TAGLN, HTR2B, SYNE3, IDH2, NIBAN1, WASF1, SLC15A2, DMD, CCK, SPARC, SPRY1,
PLCB1, TBC1D1, VCL, GNE, SNX10, RAD23A, ASPH, PLAAT1, TPBG, ARHGEF6, ODAM, PIN1, BMAL2, RPIA, OGN, IRAG2, KIF2C, B3GNT2, YES1, EMP1, CD163, LY96, TMEM45A, PRC1, CRK,
PLSCR4, FADD, DDX21, CSPG5, PEG3, ABHD3, STX7, LAPTM5, ZNF106, LAMA2, TRIB3, DPT, C1RL, VPS4B, LPP, IGF1, SMAD4, NNT, GABRP, C1QTNF3, TXNL4A, AKAP12, MYOT, TENT5A, SLC24A3,
MFAP4, CCN3, H1-10, STARD13, TFDP1, LHFPL6, FLT3, MECOM, PCDH8, UNG, INSR, WIPI1, SIRPA, CD302, GRB14, ACTN2, SEC14L1, DTNA, SLN, ME2, NFIB, ADAM12, PSAT1, TMEM135

Gene set: ATP6V1C1
ATPase, H+ transporting, lysosomal 42kDa, V1 subunit C1. This gene encodes a component of vacuolar ATPase (V-ATPase), a multisubunit enzyme that mediates acidification of intracellular compartments of eukaryotic cells. V-ATPase dependent acidification is necessary for such intracellular processes as protein sorting, zymogen activation, receptor-mediated endocytosis, and synaptic vesicle proton gradient generation. V-ATPase is composed of a cytosolic V1 domain and a transmembrane V0 domain. The V1 domain consists of three A and three B subunits, two G subunits plus the C, D, E, F, and H subunits. The V1 domain contains the ATP catalytic site. The V0 domain consists of five different subunits: a, c, c', c'', and d. Additional isoforms of many of the V1 and V0 subunit proteins are encoded by multiple genes or alternatively spliced transcript variants. This gene is one of two genes that encode the V1 domain C subunit proteins and is found ubiquitously. This C subunit is analogous but not homologous to gamma subunit of F-ATPases. Previously, this gene was designated ATP6D. [provided by RefSeq, Jul 2008] (NCBI Entrez Gene Database, 528)
Link: https://ncbi.nlm.nih.gov/gene/528
